Organism: Homo sapiens
Source: Harmonizome dataset CM4AI KOLF21J CRISPRi Gene Perturbation Atlas
Set type: gene perturbation
Association: gene-gene perturbation associations by differential expression of gene A following perturbation of gene B
Measurement: gene expression by RNA-seq

Increased expression (474):
FBXO6, FREM3, IQCH, PPP1R1C, PZP, TCHH, PKD1L3, HYAL2, PNMA3, GABBR2, SOX15, AADACL3, REPS2, SMIM10L2B, FCRL5, NAGA, GYPE, SSTR2, GABRA4, EML6, SPOCD1, GDNF, COL8A1, EPHX2, PDLIM4,
TUT1, ZNF491, ARHGEF1, CDH7, C1orf56, RASL10B, ZNF284, PLEKHG4, NDRG4, PIGH, SWT1, RAI2, ANKRD29, EGFL8, BACE1, CYB561D2, PITPNM3, ZNF669, IFT74, C1orf115, CTHRC1, PRMT9, DMGDH, PLIN4, TUBE1,
ENG, CAND2, REM2, OVCH1, NOP9, MYO1H, SLC39A13, MPZ, SBF1, ZFYVE26, C1R, PLXNA2, CHRNB4, ZNF263, LRTM1, PVALB, SLCO6A1, ST8SIA6, MAST3, NPL, SLC38A4, SENP7, SLC10A3, SPON1, COQ6,
MFAP3L, GLRA3, FOXB1, CCT6B, USP50, ANKZF1, OXTR, GADL1, CA3, ANKRD34B, SERF1B, SLCO1B1, MYRFL, PARP12, IQUB, LRRC69, NUDT13, LGI2, CRIP1, TRDN, ZNF354B, GLIS3, GLIS1, MTA2, FBLN5,
MTCL3, ASB2, PHF11, RCAN1, ARVCF, YIPF1, STAT4, PDE4A, CFAP251, CENPS, MINDY1, RTL8B, ADGRG2, SCN4B, GLP1R, ASB8, MASP1, LMNTD2, ANO1, SLC1A2, SMLR1, PKD2L2, STX1B, ELOVL4, AHNAK2,
CAVIN3, DMAC2, SHOC1, H3C7, H3C8, ARMH1, H4C4, DYNLT5, H4C5, H4C11, CHD9NB, LIAT1, MISFA, ZFTRAF1, PLPPR2, SEPTIN1, TENT5A, CCDC32, ACTMAP, ATOSB, NTMT2, CCDC191, INKA2, TLCD3B, SLC66A3,
HACL2, DNAI2, DEPTOR, TACSTD2, DEPDC7, RERG, ZNF572, UBXN6, ARHGEF33, MOB3A, SEMA3C, TMEM41A, ZIC1, POLR2M, HEMK1, TMEM229B, SLC4A10, LRFN1, MLPH, CLDN1, TELO2, PRRG3, NPHP1, MFSD2B, CYB561A3,
EGF, SLC12A8, PCDHGC3, TOR1AIP1, HSH2D, STAC3, TBC1D2, LAMA3, LMTK1, ARMC7, EMILIN2, PELI3, PXDC1, DDTL, PPM1M, TCF24, LENG9, ZNF860, C2CD2, TACR3, BARX1, FIZ1, PPOX, PHLDB3, RBM48,
RDH5, TAS2R20, AFAP1L2, SLC47A1, ERMAP, WFDC3, ZNF628, ZNF624, MIEF2, RARB, ZBTB8B, LCN1, TREH, HTR1A, RBAK, SOD3, RRH, ZNF428, NEDD1, WNT7B, TMBIM1, CCDC24, MAGEE1, CDH15, AHR,
SYNE1, FBF1, CCDC159, GAL3ST1, TMEM109, TMEM102, C22orf15, TMEM74B, FBXO38, GEM, NFS1, DOC2B, KCNK2, EFHC2, SATL1, PLXNC1, TCEANC, CEBPA, UBAP1L, ANKAR, PLAU, SMKR1, FIGNL2, GAB3, GABRP,
UFSP1, ATP7A, MEIS3, ADCY10, SPATA17, HLA-F, RIN2, ZNF414, RTN1, MYH7B, CDH20, PYY, PPP1R13B, ZNF114, DLEC1, NACC2, TAP1, COBLL1, DENND2D, U2AF1L4, SHANK1, FAM151B, GRID2IP, FLRT1, MOK,
RILPL1, ABCB5, GADD45G, SERPINI2, CHRNA7, CHRNA9, ZNF841, PCDHA12, MLIP, FBXO48, RNF128, CFAP61, BBOX1, RGS2, CA5A, MYO15B, MARS2, HNMT, AGAP9, PLD1, SCUBE2, FGF1, PIDD1, MTUS1, SZT2,
ALG14, CHRM1, DNAH5, PAQR8, FBLL1, CKAP2L, C5AR1, RP2, NUP62CL, SLC27A2, CDYL2, KCNK15, SLC38A10, ACTR3C, IPPK, AP4M1, ADM2, GMIP, ADRA1A, TGM2, KCNJ10, FGF14, PIK3R5, INPP5D, MYNN,
TXK, ANPEP, JAM2, IQSEC3, RPRM, GPRASP1, TAF4, PBXIP1, TSPAN10, TRAF6, C11orf68, OR3A2, FAT4, POFUT1, RASGEF1C, KRT17, DHRS1, DYRK3, KRT15, EBI3, RBP7, MSH3, NOVA2, H2AC12, TMED8,
NCAPH, GRIK2, MAGT1, BDNF, MTG1, LRAT, RETREG2, FXR1, E2F2, E2F8, SYT11, MYO1C, PTPDC1, NBPF12, CHCHD1, ZHX2, AGO3, CENPN, PIM2, METTL15, UFD1, ZBTB2, ATP5F1E, MTMR8, SELENOI,
SRC, ALG13, OSBPL9, C13orf42, MIS18A, XRN2, CALM3, AKAP7, CARNMT1, PRPF40B, PRKRA, ZMYM5, TICRR, NADK, FASTKD3, DDX55, PRKG1, SCP2, PLRG1, H2AC20, RNASET2, RNF175, OLFML2A, ARSG, ZFPL1,
SELENOV, GIT2, FTSJ1, CEP68, KLHL24, MYLIP, WDHD1, FZD3, DNAJC13, ZNF277, LRIG2, SUMF1, BRPF1, EVC, MINPP1, CNTN2, PACSIN1, DISP3, SENP3, EHD3, CHPF, MRM1, ATXN7L3, NBPF19, HDX,
GABRA3, GUCY1A2, ZNF888, ZNF202, CREG1, VSTM2A, SLC25A17, METTL16, DCBLD2, NUP214, PDSS2, AUH, STON2, PRKD1, CEP44, NLRP12, ACSBG1, ZNF394, CSK, LPAR4, EHBP1, TCEA2, MTF2, RNF8, AASS,
JPH4, SOS1, COPG1, COPG2, ASIC2, NHERF1, HMBOX1, DLEU7, RNF5, TDP2, LAMP2, POGZ, MLKL, ECT2L, EXT1, GAS2L3, MEGF10-DT, AK7, USF3, NR1H3, CCNK, FGF12, PAK1, PRDM10

Decreased expression (273):
THOP1 PACS2 RAP2A SEMA4C NDE1 FLAD1 POGLUT1 BCAP29 XXYLT1 ZDHHC13 EIF4A3 RTN4IP1 FHL3 ZNF93 SH3BP4 RNF167 ZKSCAN1 LDOC1 UHMK1 GGA1 CYP20A1 FGD5 ADIPOR1 NTMT1 PRORP
LSM10 NBAS UGT8 REX1BD STK35 RHOT1 NUP43 EFNA4 TSEN54 MBD4 SLC33A1 APPBP2 ANKRD40 HSPE1 TMX4 SH2B2 ESRP2 ZMPSTE24 TMEM220 GABRG2 THG1L SLCO5A1 SMIM10L1 AKTIP TRAM1L1
MMACHC DDX56 SNX16 MYCL IRAK1 INTS1 HNF4G KIAA0408 DET1 PLEC CPPED1 RETSAT CAMK1 PLEKHG5 ZDHHC8 NCALD SLC16A12 EXOG KLF10 LIPT2 IFT20 RRAGB FAM110C MAP2K3 IFT122
TAB1 NRXN2 ZSWIM8 GUSB CLDN4 ADAT2 PCDHB15 GLIS2 ESRRG FGF19 SNAPC2 ZNF514 ZNF782 DYNC2LI1 CITED4 ZNF595 HYCC2 TRNP1 TRMT9B WBP1 PAK5 ZFPM1 NCOA6 SEL1L NBPF20
ZFHX3 NID2 LYPLAL1 P2RX4 KIAA0040 LHFPL3 F8 MBOAT1 METTL1 TYK2 TARS2 AKNA RAPGEF4 MAPK7 HUS1 BTN2A1 FNDC10 SOWAHC LPIN1 FLVCR2 ZNF511 PEX14 TLN2 SRSF1 C12orf56
SRSF6 SPIRE1 DEPDC1B NDUFS2 PDPN SMPD4 GPS1 FARSB CACNB4 METTL4 ALDH16A1 BCAS2 APOOL CRYZL1 DCAF1 DVL3 UBP1 WASF3 RAB11FIP4 RNF149 SVIL WDR5 FSCN1 AK4 PPP4R1
HOOK3 CDK4 PFAS TMEM164 GYPC HLA-A PARP4 TRABD ABCD3 AZI2 COASY COPS6 TTC8 CLPTM1 MZT1 ACTC1 SCAND1 ASTN1 ATP6V0A1 TRAK2 SYNGAP1 RABAC1 VPS29 PLPP5 FBXW4
NEK3 E2F7 FTSJ3 POLR2C SEMA4B TAMM41 HIVEP2 COMMD9 TMEM232 HACD1 GOLGA8B MAPDA IDS HABP4 SLC6A8 PTPN5 SEC16A ZFX ITGB1BP1 KIF20A RHPN2 ELK1 XPNPEP3 GALNT18 RPS6KA1
DNAJB12 BNIP1 HMGCL SERPINB6 GNS HS6ST3 PTPN21 CUZD1 HSPA1A NAPB GOLIM4 SLC4A7 SLC16A1 ATXN2L ENO1 LRRC14 HMCES TMEM260 CEP295 C1orf94 C1orf159 ANXA4 RNLS PEF1 LYRM2
ZDHHC6 GADD45A ETHE1 DAGLB SLC35F6 SYNCRIP TWNK C3orf52 YPEL5 EPOR ZDHHC9 CARF PNPLA8 TMEM52 FYTTD1 SLC2A10 C5orf34 BRCC3 ETV3 SCYL1 ASS1 TVP23A SLC39A6 UGCG CXCL5
TUBG2 DDX19B PDE12 STC2 ZNF480 VPS26B ATP1B2 RBM4B SPATA24 WASF2 GEMIN4 GSTK1 VAMP3 ZNF232 MBD6 PRPF6 MFN1 YBX1 CHD1 PPIB USP39 ARMCX2 MRPL11

Gene list: CDK12
cyclin-dependent kinase 12.  (NCBI Entrez Gene Database, 51755)
